HLCS
Homo sapiens, Harmonizome dataset CM4AI KOLF21J CRISPRi Gene Perturbation Atlas

holocarboxylase synthetase (biotin-(proprionyl-CoA-carboxylase (ATP-hydrolysing)) ligase). This gene encodes an enzyme that catalyzes the binding of biotin to carboxylases and histones. The protein plays an important role in gluconeogenesis, fatty acid synthesis and branched chain amino acid catabolism. Defects in this gene are the cause of holocarboxylase synthetase deficiency. Multiple alternatively spliced variants, encoding the same protein, have been identified.[provided by RefSeq, Jun 2011] (NCBI Entrez Gene Database, 3141)

Set type: gene perturbation
Association: gene-gene perturbation associations by differential expression of gene A following perturbation of gene B
Measurement: gene expression by RNA-seq

Increased expression (233):
SLC9C2, CD96, IGFL2, ENTHD1, KLRK1, TRIM10, CRB1, SOX18, SMARCD3, TM4SF20, CLEC19A, OR10A4, KNG1, IZUMO3, LILRA6, RBM18, MYO7B, TNFRSF13B, NKAPL, SLC5A1, USP26, VWA5B2, SCGN, SCG2, SH2D7,
GJB4, BIRC3, UBE2U, EPS8, OR13C3, PCDH8, C1orf141, TSSK2, OCM2, CELA1, F2, BRINP3, HENMT1, FOXR1, PAX9, PAX7, ASB17, TUBB8, RSPO3, SLC30A2, ADAD2, LYZL6, PRR29, CX3CR1, TBC1D3I,
CLDN16, ALX4, FRG2C, IFIT1B, SRPK3, TTR, DOK7, FAM228A, LOC124903317, PRG4, ROPN1B, ROPN1L, CPNE8-AS1, IRF2-DT, DEFB109B, OR52P1, GUCY1A1, TMEM271, H1-6, TLE7, CES4A, GBP2, LRRC3C, PGLYRP2, KCNT1,
RS1, OR2A1, RGS9BP, GRXCR1, FPR1, RAET1E, SRL, SBK3, CFHR3, FOLR1, TRIO, SLFN14, TPTE, CACNA1S, CYP3A4, TMCO2, TMEM235, DSG1, OR7C1, DMP1, REG4, NKX2-4, PLEKHG7, IRGM, TRIM29,
SH2D1B, ACSM4, ZMYND10, TMEM150B, LYZ, GBA3, PMP2, NTSR2, PTGDR, VCAM1, FGF10, RNF224, IGIP, ANAPC4, CARNS1, ABCA10, LIMS3, CRHBP, GP1BB, CTAGE4, ANKRD63, NANOGNB, SMIM23, URAD, ADAM7,
SERINC4, ZNF735, OR9A4, EBLN1, CCDC154, TG, FNDC9, CH25H, APLNR, RBMXL2, CST5, CST4, WFDC10A, PLK5, ABRA, PSD2, PLA2G5, CD3E, CTAG2, SLC10A6, APOA5, NPY2R, HMX1, UBE2NL, SRD5A2,
TRPC5OS, ATOH1, KRT78, TREML1, SIDT1, MUC22, CYP4A22, APOL5, CD80, CACNA2D4, PIK3R6, C4BPA, AQP1, TGM7, IL27, NNMT, LAMB3, OR10G3, ERBB3, GABRQ, SERTM1, HGF, KCNG2, ZNF253, RUSC2,
CRY2, EFS, EIF4E2, LIAS, RMC1, SHBG, UBE2E3, POPDC1, ACADVL, TXNL1, R3HDM4, GINS2, CHTOP, TMEM74, INKA1, ADAM32, C11orf42, RCBTB2, PSMC6, BLMH, PYROXD1, BCLAF1, SPAAR, C1QTNF7, VXN,
CALR3, TZMP1, ZNF581, C17orf75, RAC3, IKBKE, PHTF2, SYK, MED22, FRMD6, MSTO1, GADD45B, HAUS1, RPS19, NAA10, FAM156A, PSMC4, MID1, ICMT, ANKIB1, MPZL1, ADAP2, SLC37A1, PCNX1, P2RY11,
ACSF3, MGAT5, SF3A3, ROR1, CRYZL1, COX7A2, SRRT, HMGN2

Decreased expression (106):
- DUSP10 (dual specificity phosphatase 10)
- TMC2 (transmembrane channel like 2)
- LDHC (lactate dehydrogenase C)
- HRH4 (histamine receptor H4)
- CYBRD1 (cytochrome b reductase 1)
- FER1L6 (fer-1 like family member 6)
- DHRS2 (dehydrogenase/reductase 2)
- RASGRF1 (Ras protein specific guanine nucleotide releasing factor 1)
- FXYD3 (FXYD domain containing ion transport regulator 3)
- LTBP2 (latent transforming growth factor beta binding protein 2)
- TAS1R1 (taste 1 receptor member 1)
- FRMPD1 (FERM and PDZ domain containing 1)
- CORO6 (coronin 6)
- SLC5A4 (solute carrier family 5 member 4)
- PEAR1 (platelet endothelial aggregation receptor 1)
- PCDHGB3 (protocadherin gamma subfamily B, 3)
- RIMBP2 (RIMS binding protein 2)
- HCST (hematopoietic cell signal transducer)
- ZSCAN23 (zinc finger and SCAN domain containing 23)
- SPINK1 (serine peptidase inhibitor Kazal type 1)
- ANKRD27 (ankyrin repeat domain 27)
- NUDT18 (nudix hydrolase 18)
- LRRC8B (leucine rich repeat containing 8 VRAC subunit B)
- NPAP1 (nuclear pore associated protein 1)
- NPIPA7 (nuclear pore complex interacting protein family member A7)
- ARGFX (arginine-fifty homeobox)
- ABCA8 (ATP binding cassette subfamily A member 8)
- LAMP3 (lysosome associated membrane protein 3)
- BCL2L2 (BCL2 like 2)
- EMP1 (epithelial membrane protein 1)
- FATE1 (fetal and adult testis expressed 1)
- UFL1 (UFM1 specific ligase 1)
- NRIP2 (nuclear receptor interacting protein 2)
- PDZRN4 (PDZ domain containing ring finger 4)
- CLDN14 (claudin 14)
- OXGR1 (oxoglutarate receptor 1)
- TTLL10 (tubulin tyrosine ligase like 10)
- ADCY4 (adenylate cyclase 4)
- CCDC134 (coiled-coil domain containing 134)
- AATF (apoptosis antagonizing transcription factor)
- DNAAF6 (dynein axonemal assembly factor 6)
- HSPA4L (heat shock protein family A (Hsp70) member 4 like)
- PLSCR2 (phospholipid scramblase 2)
- INHBC (inhibin subunit beta C)
- DCLK3 (doublecortin like kinase 3)
- NPY (neuropeptide Y)
- HHLA1 (HHLA1 neighbor of OC90)
- LRCH2 (leucine rich repeats and calponin homology domain containing 2)
- EDF1 (endothelial differentiation related factor 1)
- PLK2 (polo like kinase 2)
- WAC (WW domain containing adaptor with coiled-coil)
- SYNM (synemin)
- PCED1B (PC-esterase domain containing 1B)
- NCOA7 (nuclear receptor coactivator 7)
- STAT6 (signal transducer and activator of transcription 6)
- TTLL1 (TTL family tubulin polyglutamylase complex subunit L1)
- AKAP9 (A-kinase anchoring protein 9)
- NCKAP5L (NCK associated protein 5 like)
- IL11 (interleukin 11)
- KCNH4 (potassium voltage-gated channel subfamily H member 4)
- CAMSAP2 (calmodulin regulated spectrin associated protein family member 2)
- C2CD4C (C2 calcium dependent domain containing 4C)
- FMN1 (formin 1)
- RBPMS2 (RNA binding protein, mRNA processing factor 2)
- SLC49A3 (solute carrier family 49 member 3)
- LRRTM2 (leucine rich repeat transmembrane neuronal 2)
- LCP2 (lymphocyte cytosolic protein 2)
- C5orf22 (chromosome 5 open reading frame 22)
- ZRANB2 (zinc finger RANBP2-type containing 2)
- GPLD1 (glycosylphosphatidylinositol specific phospholipase D1)
- GPATCH1 (G-patch domain containing 1)
- UTP4 (UTP4 small subunit processome component)
- RNF4 (ring finger protein 4)
- NR1D1 (nuclear receptor subfamily 1 group D member 1)
- TMEM52 (transmembrane protein 52)
- PARP16 (poly(ADP-ribose) polymerase family member 16)
- FLT3LG (fms related receptor tyrosine kinase 3 ligand)
- PCDH1 (protocadherin 1)
- H2BC9 (H2B clustered histone 9)
- EMC4 (ER membrane protein complex subunit 4)
- ZC3HAV1 (zinc finger CCCH-type containing, antiviral 1)
- PPP1R7 (protein phosphatase 1 regulatory subunit 7)
- IGFBP6 (insulin like growth factor binding protein 6)
- RCL1 (RNA terminal phosphate cyclase like 1)
- HLCS (holocarboxylase synthetase)
- DTD1 (D-aminoacyl-tRNA deacylase 1)
- ZC3HC1 (zinc finger C3HC-type containing 1)
- AP3B2 (adaptor related protein complex 3 subunit beta 2)
- GALNT7 (polypeptide N-acetylgalactosaminyltransferase 7)
- KAT2B (lysine acetyltransferase 2B)
- NFKB1 (nuclear factor kappa B subunit 1)
- SMIM26 (small integral membrane protein 26)
- EZH1 (enhancer of zeste 1 polycomb repressive complex 2 subunit)
- ZIC1 (Zic family zinc finger 1)
- SEC24B (SEC24 homolog B, COPII component)
- C2CD2 (C2 calcium dependent domain containing 2)
- PBDC1 (polysaccharide biosynthesis domain containing 1)
- IER3 (immediate early response 3)
- PLEKHB2 (pleckstrin homology domain containing B2)
- STAC (SH3 and cysteine rich domain)
- DEPDC1B (DEP domain containing 1B)
- GLP1R (glucagon like peptide 1 receptor)
- MTRFR (mitochondrial translation release factor in rescue)
- TMEM233 (transmembrane protein 233)
- ATG7 (autophagy related 7)
- SYNPO2L (synaptopodin 2 like)
